Set: 4-Nitrobenzoic Acid-1470 mg/kg in CMC-Rat-Kidney-1d
Species: Rattus norvegicus
Database: Enrichr library DrugMatrix
Set type: genes differentially expressed in rat or human cells and tissues after a compound
Resource: https://ntp.niehs.nih.gov/drugmatrix/

Up-regulated or higher (310):
Abcc2, Abcc4, Acaa1b, Acaa2, Acadl, Acadvl, Acox1, Acsl1, Acsl3, Acsl4, Acta2, Adamts1, Adh1c, Adtrp, Akr7a3, Anp32a, Anxa1, Apoe, Arid2, Atf3, Atp1b1, Atp2b1, Atp5mc2, Atp5pb, Atp6ap2,
Atp6v0b, Atp6v1a, Atp6v1c1, Atp6v1f, Banf1, Bcap31, Bdh2, Bhlhe40, Bri3, Btg2, Bzw1, C17h6orf62-ps1, C1qbp, C7h8orf82, Calm2, Ccn2, Cd63, Cdv3l1, Cebpd, Ciapin1, Cisd2, Cldn7, Clk4, Cnn3, Coa5,
Col4a5, Comt, Cops4, Cox5a, Cp, Cpt1a, Crem, Cryz, Csde1, Csrp1, Ctsl, Cxcl10, Cxcl12, Cyb5b, Cyp2e1, Cyp4a8, Dab2ip, Depp1, Dlat, Dlc1, Dnajb9, Dpp7, Dsp, Dynll2, Eci3,
Ednrb, Egf, Ehhadh, Eif2s2, Eif3g, Eif3h, Eif4a1, Eif4g2, Eif5, Elp2, Emc3, Epcam, Ephx1, Ephx2, Eps8, Etnk1, F3, Fads1, Fkbp5, G0s2, Gabarap, Gadd45a, Galnt2, Gars1, Gclc,
Gda, Gdf15, Gdi2, Gldc, Glmp, Gnpnat1, Gstm1, Gstp1, Gstt3, Hadhb, Hao2, Haus7, Hdip1, Herpud1, Hmga2, Hnrnpa1, Hnrnpk, Hopx, Hspa8, Iah1, Ifrd1, Igfbp3, Immt, Itgb1, Itm2c,
Ivns1abp, Jade1, Jun, Kansl2, Kcna2, Klf6, Klf9, Kmo, Kti12, Lamtor3, Laptm4b, Ldhb, Litaf, LOC120102456, Lrpap1, Lrpprc, Lsm14a, Mapk6, Mdh2, Mgp, Micos10, Mif, Mrpl15, Mrpl43, Mrps18b,
Nap1l1, Napa, Ndel1, Ndrg1, Ndufb11, Ndufs7, Nedd4, Nipsnap1, Nlgn2, Nme2, Nnt, Npc2, Npm1, Nr0b2, Nr1h4, Ntmt1, Numb, Nus1, Odc1, Optn, Oxa1l, Palm2akap2, Papss2, Pck1, Per1,
Pgam1, Pgk1, Phb2, Plat, Plau, Plcg1, Plekhb2, Plpp3, Pmvk, Pnpla2, Pnrc1, Popdc2, Ppp1cb, Ppp1r1a, Ppp2r1b, Prelid1, Prps1, Psat1, Ptcd3, Ptgds, Pts, Rab11a, Rab11fip5, Rab17, Rab6a,
Rack1, Rad23b, Rapgef5, Retsat, RGD1561181, RGD1565157, Rheb, Rhoa, Rin2, Rnf128, Rnps1, Rpl10, Rpl10a, Rpl12, Rpl21, Rpl23, Rpl29, Rpl39, Rpl6, Rps10, Rps15, Rps17, Rps19, Rps20, Rps3a,
Rps6, Rps8, Rpsa, Rraga, RT1-Da, Sars1, Scd2, Sdhd, Septin4, Sert1, Slc20a1, Slc22a12, Slc25a10, Slc25a25, Slc25a3, Slc25a33, Slc27a2, Slc2a2, Slc38a2, Slc38a3, Slc3a2, Slc4a4, Slc6a18, Snx5, Spns1,
Spp1, Spp2, Sptbn1, Srsf5, Srxn1, Stat3, Stmn1, Stradb, Sub1, Suclg1, Sulf2, Sumo3, Tacr1, Taldo1, Tcp1, Tfrc, Tie1, Timm17a, Tle5, Tmed10, Tmed9, Tmem134, Tmem252, Tmem51, Tnfrsf12a,
Tob2, Tor1aip1, Tpm4, Trak1, Tsc22d1, Tsc22d3, Tspan3, Txnip, Uap1l1, Ube2b, Ube2f, Ube2j2, Ubqln4, Ufsp2, Ugdh, UGT1A6, Uqcrc2, Uqcrh, Use1, Usp2, Vdac2, Vdac3, Vegfa, Vmp1, Vnn1,
Vps11, Vps25, Wls, Yars1, Ybx1, Ythdf3, Zbtb7a, Zfp354a, Zfp36, Zwint

Down-regulated or lower (290):
Aadat, Abca2, Abhd14a, Abhd14b, Acadm, Acat1, Acsm2, Acss2, Acy1, Adhfe1, Adi1, Adora3, Afg1l, Auh, Ahcy, Ak3, Akr1a1, Akr1b1, Akt2, Alas2, Aldh6a1, Amacr, Ankrd13c, Anpep, Apoo,
Arf4, Arpc1a, Atp5f1a, Atp5f1c, Atp5f1d, Atp5mc1, Atp5mc3, Atp5po, Atrnl1, Babam2, Bbs2, Bckdhb, Bkgd, Bnip3l, Bsg, Btbd1, C10h5orf15, C13h1orf115, C18h18orf32, Calb1, Calm3, Calml4, Camk2n1, Ccni, Cd74,
Cdc50a, Cdipt, Cdkn1c, Cdo1, Cela1, Chpt1, Ciao2a, Cltc, Cltrn, Cmbl, Cog2, Cops6, Cops9, Cox7b, Crym, Ctsh, Cwc27, Cxcl16, Cxxc5, Cycs, Dao, Dctn5, Dcxr, Ddc, Defb1,
Dennd1a, Dio1, Dnaja2, Dnpep, Dpp4, Dpys, Dram2, Dusp7, Echdc2, Eef2, Ehd1, Ei24, Enpep, Entpd4, Erlin1, Esd, Espn, Ethe1, Faap24, Fahd1, Fahd2a, Fbln5, Fbp1, Fbxo9, Fmo1,
Fmo3, Fn3k, Fth1, G6pc1, Gal, Galnt11, Gamt, Gatm, Gbe1, Gc, Gchfr, Glod5, Glul, Glyatl2, Gng13, Gpm6a, Gprc5c, Gpx3, Grpel1, Gsta2, Gsta3, Gucy1b2, Haao, Hadh, Hibadh,
HIST1H4B, Hnmt, Hoga1, Hsbp1, Hsd11b2, Hspa4, Hspa5, Hspe1, Ibsp, Igfbp5, Kank1, Kctd6, Kgd4, Kiaa1191, Kifc1, Krt7, L3hypdh, Lactb2, Lage3, Lamp1, Lamtor2, Ldhal1, Ldhd, Lias, LOC100910973,
LOC302085, LOC690109, Lrp2, Lyz2, Macrod1, Maf1, Mal2, Manba, Marchf6, Marcks, Mccc1, Me1, Mgat4b, Mgst1, Mpc1, Mpnd, Mpst, Mrpl16, Mrpl41, Mrpl42, Mrpl53, Mrps23, Mrps33, Msrb1, Mtmr11,
Mxd4, Nap1l4, Ncbp1, Ndufa5, Ndufv2, Nit2, Nptxr, Nr2f6, Nrep, Nudt16l1, Oplah, Osgin1, Pabir1, Pacc1, Pah, Park7, Parp16, Pbld1, Pdcd6, Pdia3, Perp, Pias1, Pkig, Plac8, Plbd2,
Plpp2, Pop5, Ppp1cc, Prkra, Proc, Prph, Prss8, Prxl2b, Psma4, Psmb3, Psph, PTHR1, Pttg1ip, Pxmp2, Rab29, Rab5if, Ran, Ranbp1, Rbis, Rere, RGD1564906, RGD1565889, Rida, Rps11, S100a13,
S100a4, Scnm1, Scoc, Scp2, Scrn2, Sdcbp, Sdhb, Selenof, Selenop, Sephs2, Serping1, Slc19a1, Slc22a18, Slc22a2, Slc25a45, Slc29a3, Slc30a9, Slc37a4, Slc39a8, Slc3a1, Slc7a12, Slco1a1, Smad5, Smtnl2, Sod1,
Son, Sostdc1, Spats2, Tagln2, Tardbp, Tbc1d10a, Tbca, Tceal9, Tff3, Tgm2, Thap3, Thnsl2, Tmem14c, Tmem175, Tmem183a, Tmem223, Tmem256, Tmlhe, Tnfsf13, Tpcn1, Trappc1, Trpc4ap, Tsen34, Tspan8, Tubb4b,
Txn1, Txndc15, Tyrobp, Uba2, Ubl3, Umod, Upb1, Washc3, Wbp2, Wfdc2, Xylb, Yipf1, Ypel3, Zfand6, Zfp36l1
